# CPC009 A375 6H-daunorubicin hydrochloride-10.0

Organism: Homo sapiens
Source: Enrichr library LINCS L1000 Chem Pert
Set type: genes differentially expressed after treatment with a drug or compound
Resource: https://clue.io/

Up-regulated or higher (45):
- IL22RA1 (interleukin 22 receptor subunit alpha 1)
- WASHC3 (WASH complex subunit 3)
- CHL1 (cell adhesion molecule L1 like)
- KLK13 (kallikrein related peptidase 13)
- CNOT8 (CCR4-NOT transcription complex subunit 8)
- IQGAP1 (IQ motif containing GTPase activating protein 1)
- HTR3A (5-hydroxytryptamine receptor 3A)
- AKAP13 (A-kinase anchoring protein 13)
- PKLR (pyruvate kinase L/R)
- ADCY9 (adenylate cyclase 9)
- NEU2 (neuraminidase 2)
- APOA1 (apolipoprotein A1)
- AFF1 (ALF transcription elongation factor 1)
- NBR1 (NBR1 autophagy cargo receptor)
- AGRN (agrin)
- MTMR7 (myotubularin related protein 7)
- PSMB5 (proteasome 20S subunit beta 5)
- NR3C1 (nuclear receptor subfamily 3 group C member 1)
- JUN (Jun proto-oncogene, AP-1 transcription factor subunit)
- NR3C2 (nuclear receptor subfamily 3 group C member 2)
- PPID (peptidylprolyl isomerase D)
- XK (X-linked Kx blood group antigen, Kell and VPS13A binding protein)
- MSX1 (msh homeobox 1)
- LOX (lysyl oxidase)
- BNIP3 (BCL2 interacting protein 3)
- BBIP1 (BBSome interacting protein 1)
- CEND1 (cell cycle exit and neuronal differentiation 1)
- CIB2 (calcium and integrin binding family member 2)
- ATP6V0E1 (ATPase H+ transporting V0 subunit e1)
- DNASE2 (deoxyribonuclease 2, lysosomal)
- NR4A3 (nuclear receptor subfamily 4 group A member 3)
- NSUN6 (NOP2/Sun RNA methyltransferase 6)
- JUND (JunD proto-oncogene, AP-1 transcription factor subunit)
- MAP2K2 (mitogen-activated protein kinase kinase 2)
- CNOT3 (CCR4-NOT transcription complex subunit 3)
- BCKDHB (branched chain keto acid dehydrogenase E1 subunit beta)
- TBC1D1 (TBC1 domain family member 1)
- RRN3 (RNA polymerase I transcription factor RRN3)
- HNRNPA3 (heterogeneous nuclear ribonucleoprotein A3)
- ADAM17 (ADAM metallopeptidase domain 17)
- MEIS3P1 (Meis homeobox 3 pseudogene 1)
- AGER (advanced glycosylation end-product specific receptor)
- IGF2R (insulin like growth factor 2 receptor)
- IFI44L (interferon induced protein 44 like)
- INPP5B (inositol polyphosphate-5-phosphatase B)

Down-regulated or lower (87):
ABCA5, ABCA6, ABCF1, ADH5, AIP, AMACR, AMDHD2, ANGPTL2, AP3S2, APEH, AQP1, ARHGAP25, ARHGAP35, ARID5B, ARL4D, ARPC2, ASPH, ASPN, ATPAF2, ATXN7L1, AURKA, BCAT2, BCR, BHLHE40, CA4,
CALCA, CALM1, CARMIL1, CASP10, CASP3, CASP5, CCL5, CCND3, CDC25B, CENPC, CHI3L1, CLCN7, CRB1, CTF1, CYLD, DDX19A, DNAJA3, DNAJB12, DNAL4, DOC2B, EED, EGFR, EML3, FAM149B1, FBXO38,
FKSG49, FTCD, GJB1, GOLGA2, GOSR1, GZMH, HAND2, HCFC2, HCG4B, HDAC6, HEMK1, HFE, HHLA1, HIKESHI, HROB, IKBKE, JADE2, JMJD6, KAT6A, KIF14, KLHL21, LPGAT1, MAP2K5, NMT1, NNT,
PHGDH, PTK2B, PTPN6, SFN, SH3BP5, SKIC2, STAT3, TMCO1, UTP25, WASHC5, ZBTB3, ZNF586
